# Betamethasone dipropionate_SW48

Organism: Homo sapiens
Source: Harmonizome dataset Tahoe Therapeutics Tahoe 100M Perturbation Atlas
Set type: drug perturbation
Association: gene-drug perturbation associations by differential expression of gene following drug perturbation
Measurement: gene expression by RNA-seq

Betamethasone dipropionate perturbation in SW48 cell line (Tahoe Therapeutics)

Increased expression (100):
- HSP90AB1 (heat shock protein 90 alpha family class B member 1)
- CD36 (CD36 molecule (CD36 blood group))
- HSP90B1 (heat shock protein 90 beta family member 1)
- RPS3 (ribosomal protein S3)
- NPM1 (nucleophosmin 1)
- PTMA (prothymosin alpha)
- EEF2 (eukaryotic translation elongation factor 2)
- RPS4X (ribosomal protein S4 X-linked)
- PPFIBP1 (PPFIB scaffold protein 1)
- RPS6 (ribosomal protein S6)
- OXR1 (oxidation resistance 1)
- RPL3 (ribosomal protein L3)
- TMSB10 (thymosin beta 10)
- LOC112694756 (uncharaterized LOC112694756)
- ENO1 (enolase 1)
- SRRM2 (serine/arginine repetitive matrix 2)
- LDHA (lactate dehydrogenase A)
- RNF43 (ring finger protein 43)
- EREG (epiregulin)
- RPL26 (ribosomal protein L26)
- RPL11 (ribosomal protein L11)
- PKM (pyruvate kinase M1/2)
- FAT1 (FAT atypical cadherin 1)
- AXIN2 (axin 2)
- RPS12 (ribosomal protein S12)
- HNRNPA1 (heterogeneous nuclear ribonucleoprotein A1)
- EIF3A (eukaryotic translation initiation factor 3 subunit A)
- ANXA1 (annexin A1)
- RUNX2 (RUNX family transcription factor 2)
- HSPD1 (heat shock protein family D (Hsp60) member 1)
- PDE4B (phosphodiesterase 4B)
- DNAJC5 (DnaJ heat shock protein family (Hsp40) member C5)
- EIF4G1 (eukaryotic translation initiation factor 4 gamma 1)
- AREG (amphiregulin)
- MGAT5 (alpha-1,6-mannosylglycoprotein 6-beta-N-acetylglucosaminyltransferase)
- GOLGA4 (golgin A4)
- MKI67 (marker of proliferation Ki-67)
- RPS2 (ribosomal protein S2)
- RPL12 (ribosomal protein L12)
- RPLP1 (ribosomal protein lateral stalk subunit P1)
- RPL17-C18orf32 (RPL17-C18orf32 readthrough)
- TAF1D (TATA-box binding protein associated factor, RNA polymerase I subunit D)
- RPLP0 (ribosomal protein lateral stalk subunit P0)
- USP3 (ubiquitin specific peptidase 3)
- HMGB2 (high mobility group box 2)
- RACK1 (receptor for activated C kinase 1)
- RPL37A (ribosomal protein L37a)
- TAF15 (TATA-box binding protein associated factor 15)
- SET (SET nuclear proto-oncogene)
- RPL4 (ribosomal protein L4)
- DSPP (dentin sialophosphoprotein)
- SLC2A1 (solute carrier family 2 member 1)
- MATR3 (matrin 3)
- PPP2R2A (protein phosphatase 2 regulatory subunit Balpha)
- KITLG (KIT ligand)
- LMAN1 (lectin, mannose binding 1)
- BIRC3 (baculoviral IAP repeat containing 3)
- BAZ1B (bromodomain adjacent to zinc finger domain 1B)
- RPS17 (ribosomal protein S17)
- UBA6 (ubiquitin like modifier activating enzyme 6)
- CSDE1 (cold shock domain containing E1)
- TXNRD1 (thioredoxin reductase 1)
- HSPA8 (heat shock protein family A (Hsp70) member 8)
- PKP4 (plakophilin 4)
- RPL35A (ribosomal protein L35a)
- RPL36 (ribosomal protein L36)
- GBE1 (1,4-alpha-glucan branching enzyme 1)
- MYC (MYC proto-oncogene, bHLH transcription factor)
- CENPF (centromere protein F)
- RSL1D1 (ribosomal L1 domain containing 1)
- GPR15 (G protein-coupled receptor 15)
- NR4A1 (nuclear receptor subfamily 4 group A member 1)
- SSR1 (signal sequence receptor subunit 1)
- NAP1L1 (nucleosome assembly protein 1 like 1)
- BTN3A3 (butyrophilin subfamily 3 member A3)
- TOP1 (DNA topoisomerase I)
- RPS8 (ribosomal protein S8)
- CKAP5 (cytoskeleton associated protein 5)
- RPL29 (ribosomal protein L29)
- RPL23 (ribosomal protein L23)
- EVA1C (eva-1 homolog C)
- SCFD1 (sec1 family domain containing 1)
- XPC (XPC complex subunit, DNA damage recognition and repair factor)
- ANP32B (acidic nuclear phosphoprotein 32 family member B)
- PTEN (phosphatase and tensin homolog)
- NFXL1 (nuclear transcription factor, X-box binding like 1)
- ARID5B (AT-rich interaction domain 5B)
- SF3B2 (splicing factor 3b subunit 2)
- ESRP1 (epithelial splicing regulatory protein 1)
- LRP8 (LDL receptor related protein 8)
- IGFBP3 (insulin like growth factor binding protein 3)
- ZMYM2 (zinc finger MYM-type containing 2)
- TOP2A (DNA topoisomerase II alpha)
- PCM1 (pericentriolar material 1)
- HNRNPR (heterogeneous nuclear ribonucleoprotein R)
- TGFB2 (transforming growth factor beta 2)
- ARHGAP42 (Rho GTPase activating protein 42)
- CBX3 (chromobox 3)
- GOLGA2 (golgin A2)
- OAZ1 (ornithine decarboxylase antizyme 1)

Decreased expression (100):
- CD55 (CD55 molecule (Cromer blood group))
- HMGA2 (high mobility group AT-hook 2)
- ACTG1 (actin gamma 1)
- VCL (vinculin)
- RCOR1 (REST corepressor 1)
- IMMP2L (inner mitochondrial membrane peptidase subunit 2)
- LAMA4 (laminin subunit alpha 4)
- IER3 (immediate early response 3)
- EMP1 (epithelial membrane protein 1)
- SNX9 (sorting nexin 9)
- LMO7 (LIM domain 7)
- AKAP13 (A-kinase anchoring protein 13)
- FHIT (fragile histidine triad diadenosine triphosphatase)
- ANXA2 (annexin A2)
- LAMB3 (laminin subunit beta 3)
- ITGB1 (integrin subunit beta 1)
- AK1 (adenylate kinase 1)
- ITGA2 (integrin subunit alpha 2)
- FHL2 (four and a half LIM domains 2)
- CUX1 (cut like homeobox 1)
- GPRC5A (G protein-coupled receptor class C group 5 member A)
- NUP50 (nucleoporin 50)
- TPT1 (tumor protein, translationally-controlled 1)
- FERMT1 (FERM domain containing kindlin 1)
- ANKRD17 (ankyrin repeat domain 17)
- SEPTIN9 (septin 9)
- ZSWIM6 (zinc finger SWIM-type containing 6)
- VMP1 (vacuole membrane protein 1)
- EGR1 (early growth response 1)
- RASAL2 (RAS protein activator like 2)
- JARID2 (jumonji and AT-rich interaction domain containing 2)
- TRAF3 (TNF receptor associated factor 3)
- ATXN1 (ataxin 1)
- VTI1A (vesicle transport through interaction with t-SNAREs 1A)
- CCSER1 (coiled-coil serine rich protein 1)
- SH3RF2 (SH3 domain containing ring finger 2)
- CMIP (c-Maf inducing protein)
- EHBP1 (EH domain binding protein 1)
- DIAPH3 (diaphanous related formin 3)
- UBC (ubiquitin C)
- SERINC5 (serine incorporator 5)
- GPC5 (glypican 5)
- FLOT1 (flotillin 1)
- SLCO1B3-SLCO1B7 (SLCO1B3-SLCO1B7 readthrough)
- FMNL2 (formin like 2)
- MACF1 (microtubule actin crosslinking factor 1)
- EXT1 (exostosin glycosyltransferase 1)
- RTN3 (reticulon 3)
- MTHFD1L (methylenetetrahydrofolate dehydrogenase (NADP+ dependent) 1 like)
- CALU (calumenin)
- OXSR1 (oxidative stress responsive kinase 1)
- SMAD3 (SMAD family member 3)
- MYO1E (myosin IE)
- EXOC4 (exocyst complex component 4)
- MKLN1 (muskelin 1)
- ANKRD10 (ankyrin repeat domain 10)
- SDC4 (syndecan 4)
- EFNB2 (ephrin B2)
- MPRIP (myosin phosphatase Rho interacting protein)
- RPS15 (ribosomal protein S15)
- RALGPS2 (Ral GEF with PH domain and SH3 binding motif 2)
- ATP5F1B (ATP synthase F1 subunit beta)
- FUS (FUS DNA/RNA binding protein)
- RRM2 (ribonucleotide reductase regulatory subunit M2)
- SERTAD2 (SERTA domain containing 2)
- KLF5 (KLF transcription factor 5)
- RPS6KA5 (ribosomal protein S6 kinase A5)
- ZFAND3 (zinc finger AN1-type containing 3)
- GAPDH (glyceraldehyde-3-phosphate dehydrogenase)
- RABGEF1 (RAB guanine nucleotide exchange factor 1)
- RPS23 (ribosomal protein S23)
- NF1 (neurofibromin 1)
- SMURF2 (SMAD specific E3 ubiquitin protein ligase 2)
- GPHN (gephyrin)
- USP34 (ubiquitin specific peptidase 34)
- PDE10A (phosphodiesterase 10A)
- USP9X (ubiquitin specific peptidase 9 X-linked)
- RSU1 (Ras suppressor protein 1)
- RREB1 (ras responsive element binding protein 1)
- ERO1A (endoplasmic reticulum oxidoreductase 1 alpha)
- TPM4 (tropomyosin 4)
- ERC1 (ELKS/RAB6-interacting/CAST family member 1)
- SMARCC1 (SWI/SNF related BAF chromatin remodeling complex subunit C1)
- RPLP2 (ribosomal protein lateral stalk subunit P2)
- CLIC4 (CLIC family member 4)
- TANC2 (tetratricopeptide repeat, ankyrin repeat and coiled-coil containing 2)
- FBXO11 (F-box protein 11)
- PLAUR (plasminogen activator, urokinase receptor)
- PARD6B (par-6 family cell polarity regulator beta)
- SLC38A2 (solute carrier family 38 member 2)
- GNB1 (G protein subunit beta 1)
- HSP90AA1 (heat shock protein 90 alpha family class A member 1)
- MCU (mitochondrial calcium uniporter)
- SGMS2 (sphingomyelin synthase 2)
- NFE2L2 (NFE2 like bZIP transcription factor 2)
- YWHAE (tyrosine 3-monooxygenase/tryptophan 5-monooxygenase activation protein epsilon)
- PITPNC1 (phosphatidylinositol transfer protein cytoplasmic 1)
- KLF6 (KLF transcription factor 6)
- ANK3 (ankyrin 3)
- ABR (ABR activator of RhoGEF and GTPase)
